Gene list: butoconazole-3288
Species: Homo sapiens
Database: Harmonizome dataset CMAP Signatures of Differentially Expressed Genes for Small Molecules
Set type: small molecule perturbation
Association: gene-small molecule associations by differential expression of gene following small molecule perturbation
Measurement: gene expression by microarray

Increased expression (98):
AFF3, AKAP7, AKR1C1, APAF1, ARFRP1, ARHGEF17, ATF3, BGN, BTF3P11, CAMK4, CBFA2T2, CDC14B, CDO1, CFLAR, CHST5, CLCN6, COL19A1, COX6A2, CRH, CSF1, DBF4B, DCTN1, DNMT3A, DOK4, DSC2,
DUSP9, E2F5, EFR3B, EIF4G2, ERO1B, FBXW10B, FLI1, FOSL2, FSCN1, FUT6, GPRIN2, H3C6, HCAR3, HDAC6, HFE, HIVEP2, HR, ICAM5, IDUA, IFIT1, INHBE, KCNA4, KCNMB1, KLHL24, KRT16,
KRT17, KRT33A, LARP7, LAT2, LILRB3, LY6G6C, MAFF, MAPRE3, MR1, MS4A1, MYF5, N4BP3, NNAT, NPFFR1, NSD3, NTRK2, NUPR1, OASL, PI15, PIPOX, PLCH1, PLTP, PPP1R9A, PPP4R4, PRB1,
PTCRA, PTGIS, RAPGEF5, RECQL5, RELB, RERE, SAPCD1, SLC17A2, SLC30A3, SLC7A11, SLCO1C1, SLIT2, SPTBN1, SRCAP, SYNE1, TM4SF5, TMEM59L, TRIM2, TRPC1, WSCD1, ZBTB22, ZNF235, ZNF778

Decreased expression (99):
ACTL8, ADGRL2, AKIP1, ALKBH4, ALPK1, ARSB, ASPHD1, B4GALT2, BCOR, BRINP3, C1orf35, CACNA2D2, CBX8, CCDC85C, CCNO, CGREF1, CLK1, CLN6, CLSPN, CPSF4, CYP20A1, DGCR11, DLEU2, ERN2, EVA1B,
F8, FAH, FBXO22, FBXO5, FOXN2, GAMT, GAREM1, GIT1, GLCE, GRTP1, GRWD1, GSTCD, GTF3C5, H2AC18, IFT140, IL12RB1, INF2, ITGA3, LGALS4, LHX6, LOC390998, LRRC61, LY6D, MACF1, MED9,
MON1B, MSANTD2, MYL12A, NFE2L3, NPY1R, NUP62CL, ODAD2, OPA3, PCDHB13, PCSK7, PDZRN3, PES1, PGP, PHC1, PITX2, PLEKHF1, PLEKHO1, POMT2, POTEKP, PTDSS2, RESF1, RHPN1-AS1, RNF170, RPS14P3, RSPH14,
SCRIB, SECTM1, SEMA4A, SERPINA5, SETD1A, SETD1B, SLC10A3, SLC12A8, SLC25A23, SLC3A1, SUZ12P1, TFF2, TOM1, TRMT2A, UBXN6, YEATS2, ZBTB44, ZBTB6, ZFP30, ZNF107, ZNF324, ZNF37BP, ZNF408, ZNF552
